Organism: Homo sapiens
Source: Harmonizome dataset LINCS L1000 CMAP Signatures of Differentially Expressed Genes for Small Molecules
Set type: small molecule perturbation
Association: gene-small molecule associations by differential expression of gene following small molecule perturbation
Measurement: gene expression by L1000 assay

Increased expression (52):
1060P11.3 ACSL3 APOBEC3G AUTS2 AZGP1 BUB1B C1orf56 CA2 CD44 COG7 CXCL10 CXCR4 DDR1 DST EXT1 FLRT2 FN1 FOS GASK1B GATA3 GNAS H2AZ2 HSPA6 IFNAR1 ITGA4
MMP10 MPZL2 NEB NPIPB3 NRCAM NXN PBX3 PEG10 PIK3CA PMM2 PTGER4 PXN RGCC SCGB2A1 SEMA3C SHB ST6GAL1 STAP2 STX1A TCTA TFAP2A WARS1 WDR7 WT1 ZFPM2
ZNF274 ZNF395

Decreased expression (54):
- HOXC6 (homeobox C6)
- H1-0 (H1.0 linker histone)
- TFF3 (trefoil factor 3)
- CXCL5 (C-X-C motif chemokine ligand 5)
- SLC39A14 (solute carrier family 39 member 14)
- CXCL8 (C-X-C motif chemokine ligand 8)
- RPA3 (replication protein A3)
- PLTP (phospholipid transfer protein)
- CD59 (CD59 molecule (CD59 blood group))
- TIMP4 (TIMP metallopeptidase inhibitor 4)
- ALDH1A3 (aldehyde dehydrogenase 1 family member A3)
- HMGCS1 (3-hydroxy-3-methylglutaryl-CoA synthase 1)
- RCN1 (reticulocalbin 1)
- RARRES1 (retinoic acid receptor responder 1)
- REG1A (regenerating family member 1 alpha)
- FBXL12 (F-box and leucine rich repeat protein 12)
- ICA1 (islet cell autoantigen 1)
- CBR3 (carbonyl reductase 3)
- DDAH1 (dimethylarginine dimethylaminohydrolase 1)
- PTGES (prostaglandin E synthase)
- TPSB2 (tryptase beta 2)
- TM4SF1 (transmembrane 4 L six family member 1)
- COMP (cartilage oligomeric matrix protein)
- CLU (clusterin)
- PRSS3 (serine protease 3)
- DYNLRB1 (dynein light chain roadblock-type 1)
- SACS (sacsin molecular chaperone)
- TNFRSF10B (TNF receptor superfamily member 10b)
- BAG2 (BAG cochaperone 2)
- GMDS (GDP-mannose 4,6-dehydratase)
- SFN (stratifin)
- PSD3 (pleckstrin and Sec7 domain containing 3)
- NPY (neuropeptide Y)
- CFD (complement factor D)
- SRC (SRC proto-oncogene, non-receptor tyrosine kinase)
- REG3A (regenerating family member 3 alpha)
- FERMT2 (FERM domain containing kindlin 2)
- UAP1 (UDP-N-acetylglucosamine pyrophosphorylase 1)
- QDPR (quinoid dihydropteridine reductase)
- MT1M (metallothionein 1M)
- MT1X (metallothionein 1X)
- MCUR1 (mitochondrial calcium uniporter regulator 1)
- SLC1A1 (solute carrier family 1 member 1)
- PDLIM4 (PDZ and LIM domain 4)
- IGFBP1 (insulin like growth factor binding protein 1)
- LXN (latexin)
- CYBA (cytochrome b-245 alpha chain)
- SLC27A2 (solute carrier family 27 member 2)
- NAT1 (N-acetyltransferase 1)
- COCH (cochlin)
- CPS1 (carbamoyl-phosphate synthase 1)
- TFPI (tissue factor pathway inhibitor)
- ACTA2 (actin alpha 2, smooth muscle)
- IL1R1 (interleukin 1 receptor type 1)

Gene set: BRD-K20152659_DIHOMO-GAMMA-LINOLENIC ACID_A549_24.0_h_10.0_um
